# CPC006 U937 6H-tyrphostin ag 1478-56.78

Organism: Homo sapiens
Source: Enrichr library LINCS L1000 Chem Pert
Set type: genes differentially expressed after treatment with a drug or compound
Resource: https://clue.io/

Up-regulated or higher (84):
ABR, ACAA2, ACKR4, ADCY2, ADH5, AKR1A1, AKR1C2, ALDH7A1, ANGPT2, ARHGEF18, ASRGL1, ATP2B1, ATP2B3, BAHCC1, BMAL1, C1orf35, C2CD5, C6orf62, CA14, CAPN10, CCDC86, CCL25, CCND2, CDH3, CHRNG,
COIL, COPS7B, COPS8, CYP2W1, CYP51A1, DMWD, DNMT3L, DPT, DTNA, EI24, EMX1, EPOR, ETS1, FBXL12, FBXO21, FTSJ1, GCLC, HAVCR1, HK1, HNRNPA3, HUNK, HUS1, IL17RC, IMPDH1, KIF3B,
KLHL27, LAMP2, LRBA, MAP2K7, MICOS10P1, MPC1, MPZL1, NFIB, NPAS1, NPAS2, NPHP1, NPHP4, NR0B2, NRXN3, PHKA1, PLP2, PLPBP, PPFIBP2, PPIA, PPP2R3A, PSORS1C2, PTPN21, SLC25A13, SLC27A3, STX16,
TBC1D1, TRIM13, TRPM3, UCP3, ZNF407, ZNF768, ZWILCH, ZWINT, ZXDB

Down-regulated or lower (106):
SFN, MDN1, PNOC, SPDL1, CD59, HTR3A, MIR9-1HG, MACF1, IGHM, GNRHR, BCAN, ARL6IP4, HEMK1, B4GALT4, CCND3, SMNDC1, ARMH3, COL18A1, ZNF586, GRN, ADAMTS2, CDK6, EPAS1, CORIN, RASGRP2,
CYLC1, ETV6, GATA1, RFX5, MAP4K5, EHD1, GABRA6, ARHGAP35, FAM149A, PTPRK, BRCA2, CLDN7, SH3BP5, ASMT, DCTN5, GPAA1, COG7, ATP2B2, CHMP6, CBX8, ITGA2B, BTF3, BHLHE40, AKR1B1, CSNK1A1,
ASF1B, NRAS, LHX1, SGF29, ASGR2, DRAM1, CTBS, EFCAB11, ITPK1, CDC42EP1, ATF7IP2, CCHCR1, BET1, PRR16, CA12, ICAM3, DPP6, PPP1R9A, PPIL2, DEPDC5, TRMT5, CENPC, XBP1, ABHD6, DENND5B,
HSPH1, CD68, ZNF862, FAM13A, FHL2, ARID3B, CDKN2A, ZNF451, GATA3, EML3, APOC4, HMG20B, FUBP1, FKBP4, AQP1, MELK, ATP2A3, TSR3, SLC35F6, DOCK9, LPGAT1, HCG4, ATXN7L1, LOC100499177, BCLAF1,
DFFB, AP3S2, OPLAH, BNIP3, TMEM267, DCAF8
